Organism: Homo sapiens
Source: ChEA3 benchmark signatures
Content: genes that go down after a single transcription factor is knocked out, knocked down or overexpressed (GEO study)

Genes (192):
ABHD3, ABHD6, ACTN2, ADGRG2, ADRA1D, ADRB3, AEN, ARC, ARHGAP11A, ARHGAP19, ATAD2, AUNIP, BCL11B, BID, BIRC5, BLM, BORA, BRCA2, C7, CALCB, CCDC86, CCNA2, CCNB1, CCND1, CCNF,
CDC20, CDC25A, CDC45, CDC6, CDCA3, CDCA8, CDH8, CDKN3, CDT1, CENPF, CENPM, CENPN, CEP72, CER1, CES1, CHAF1A, CHAF1B, CHEK1, CHEK2, CHN2, CHRNA5, CLDN1, CLSTN2, CNTNAP2, COCH,
CPB2, CSPG5, CTSV, CXADR, CXCR4, DAB1, DAPK1, DCLRE1A, DCLRE1B, DEPDC1, DKK2, DLG2, DLX5, DNA2, DTL, E2F1, E2F8, EEF1E1, ENO2, EPB41, ERCC6L, ETS2, EXO1, EXOSC9, FAS,
FDX1, FLI1, FOXM1, GFRA2, GINS1, GINS2, GINS3, GINS4, GNA14, GYG2, HOOK1, IGF1, IL1RAP, KIF15, KIF20B, KIF22, KIF2C, KMO, KRT17, LMNB1, LMO3, MARCHF1, MCM10, MCM2, MCM4,
MCM5, MNS1, MYBL2, NCAPH, NCKAP1L, NDC1, NEIL3, NEK2, NEMP1, NKX2-2, NPY, NPY1R, NPY5R, NR0B1, NUDT1, NUDT15, OIP5, ORC1, OSTM1, PADI2, PARPBP, PBK, PCDH8, PDSS1, PEG3,
PENK, PIMREG, PKMYT1, PKP1, PLK1, PLK4, PLS1, PMCH, POLA1, POLE2, POLQ, POLR3K, POP1, POU1F1, POU4F1, PPAN, PPP1R1A, PRKCB, PTGER3, PUS1, RAP1GAP, RCC1, RCOR1, RFC3, RFC5,
RHOH, RIPK4, RNFT2, RPP25, RRM2, RRP9, RUBCNL, SHISAL1, SKP2, SLC24A3, SLC29A1, SLC5A6, SLC68A1, SLCO5A1, SORD, SPAG5, SPC25, SSX2B, STEAP1, SUV39H2, TACC3, TBC1D5, TEAD4, TFEC, THEM6,
TPSAB1, TPSB2, TRIP13, TRPM4, TSPAN8, UBE2S, USB1, UTP20, UTS2, VRK1, WDHD1, WDR76, XAGE1B, XPO4, XRCC3, ZBTB16, ZNF239

Experiment: FLI1 KD HUMAN GSE27524 CREEDSID GENE 1601 DOWN
